Organism: Homo sapiens
Source: Enrichr library L1000 Kinase and GPCR Perturbations
Set type: genes differentially expressed after knockdown, knockout, mutation or overexpression of the named gene
Resource: https://clue.io/

Up-regulated or higher (300):
ACAN ACTL7A ADRA2B AFF2 AGAP2 ALDH1L1 AMHR2 AMZ2 APC2 APOBR AQR ARHGAP15 ARPIN ARSA ATG10 ATG12 ATP2B2 ATP2B3 ATP8B1 AVPR1A AVPR2 BCAN BEGAIN BEST1 BRSK2
C22orf31 C5AR2 CA5A CBL CCDC87 CCNB1 CCR8 CCT8L2 CD226 CDK5R2 CDX4 CFAP45 CFAP46 CHAT CHPF CLDN11 CLEC4E CLIC2 CLPX CNBP CNGB1 CNOT8 CNTN2 COL19A1 CRACDL
CREBZF CRHR1 CRYGA CUL7 CXCR1 CYRIB CYTIP DCAF13 DEFA6 DENND6B DGCR5 DGCR6L DGKB DHX58 DIRAS3 DKFZP434A062 DLK2 DNAAF1 DNAJC17 DNAJC6 DOC2A DRD2 DUX4L8 DYRK4 EBLN2
ECEL1 EDN2 EFNB1 EHHADH ELAVL4 ELMO3 EPO ERBB3 ERVMER34-1 EXOSC5 FAABTP FAM76A FBXL8 FETUB FGF5 FKBP1A FLJ42627 FMO6P FOCAD FPGT FUT9 GEMIN7 GIPR GNB1L GRIN2B
GRK1 GRM5 GRM8 H2BC15 HAPLN2 HGS HOXA3 HSD17B8 HTR1B IBA57 ICAM5 IFNW1 IGSF9B IKZF2 IL18BP IL36R INE1 INPP5K IRAK4 IRF7 KANK3 KCNA6 KCND1 KCNMA1 KHDC1L
KLF17P1 KLHL11 KRT32 L3MBTL1 LAP3 LDAH LHFPL6 LILRA1 LIMD2 LINC01565 LINC02249 LOC79999 LOXL2 LPCAT4 LRIG2 LRPPRC LRRC19 LYRM9 LYZL6 M6PR MAGEB3 MAML3 MANBA MAP1A MAP2K7
MAPK4 MARCHF5 MASP2 MAST2 MED9 MGAT5 MILR1 MIPEP MIR622 MKRN7P MLN MMP25 MOSPD1 MRM1 MSR1 MYH13 N4BP1 NCAPH2 NCOA3 NCR2 NDUFAF7 NEMP1 NEURL1 NFKB2 NINJ1
NIPAL2 NMUR1 NOCT NOVA2 NPY4R NR2E3 NR5A1 NRG2 OBP2A OCLM OCM2 OR3A2 OS9 OTUD4 P2RX2 PAX3 PCCA PDE4DIP PDE7B PDGFA PDX1 PERP PGP PHEX PKNOX2
PLA2G3 PLSCR1 PNLIP POU3F4 POU6F2 PPAN PRAMEF11 PRKCQ PRLH PRPF8 PWP2 RAB27A RAB40A RAI1 RAMP2 RGR RIOK2 RNASEL RNF186 ROBO4 RPS3A SCAI SCARF1 SCN9A SCO2
SDK2 SEL1L SEMA6B SH2D3C SHANK1 SHFL SIRT2 SLC24A1 SLC26A1 SLC28A1 SLC34A1 SLC49A3 SLC52A1 SLCO1A2 SNX27 SOCS2 SOX18 SPAST SPP2 SPTBN5 SSTR3 ST14 ST8SIA2 SUPT7L SYN2
TACR1 TAF1 TAF5L TAS2R14 TBC1D29P TBC1D2B TBCD TBK1 TBX1 TCP10L TCP11L1 TEX11 TEX2 TEX41 THAP3 TJAP1 TLE6 TNFSF18 TNS4 TRBV10-2 TREH TRIM10 TRMT13 TRPM1 TRPM6
TSPO2 TSR1 TTC38 TTLL5 TTPAL TUB UNC45A UTP25 VPS13C WBP1L WIPI1 WIZ WRNIP1 XRCC4 ZC3H7B ZCCHC2 ZMAT4 ZMYM6 ZNF204P ZNF221 ZNF227 ZNF34 ZNF440 ZNF688 ZPR1P1

Down-regulated or lower (300):
AADAC, ACRV1, ADCY3, ADO, AKAP8, ALOXE3, AMIGO2, ANKMY1, ANXA2, ANXA2P3, APPBP2, ARHGAP1, ARL8B, ARMC9, ARPC1B, ARSL, ASCC3, ATF6B, ATG2A, ATP2B4, ATP6V0A1, ATP9B, ATXN7L1, BMP1, BMPR1B,
BORCS8, BRD1, CAPN5, CAPNS1, CARM1, CASZ1, CBX7, CCDC22, CCDC85C, CCDC92, CCN2, CCNI, CCT5, CDC25C, CDH7, CENPT, CHFR, CHRNA1, CHRNB4, CHST10, CHTOP, CLCF1, CLTA, CNGB3, COL4A3,
CORIN, COX4I1, CT55, CUL5, DAG1, DBN1, DCP1A, DDA1, DDAH1, DDX23, DDX43, DECR2, DENND5B, DEPDC1, DHRS9, DIAPH1, DNASE2B, DOK2, DPP3, DUSP3, DVL1, DYNC1H1, EIF4G3, EMC3, EMC8,
EPHA2, ERG28, ETV5, EYA3, EZR, FAAP100, FAM66D, FGB, FHIP2B, FUZ, FZR1, GABRG3, GDF11, GFOD3P, GMDS, GNAS, GNB2, GRK2, GSG1, GSPT1, GSTM2, GTF2A1, GTF2A2, HAGH, HIVEP3,
HLA-DPB1, HLA-DRB6, HMGN3, HP1BP3, HSF2, IFNA2, IFNA6, IGH, IL21R, INF2, INTS11, INTS5, INTS6, IREB2, IST1, JAG2, KAZN, KDM1A, KHDRBS1, KIFC3, KLF2, KLHDC4, KLRD1, KMT5B, KRR1,
LAGE3, LAMA5, LANCL2, LARP1, LCE2B, LDLRAP1, LINC00472, LMTK2, LOC440434, LOC646934, LORICRIN, LRRC14, LSM3, MAB21L4, MBD3, MFF, MFSD1, MKNK2, MLX, MNT, MOSPD3, MRPS18C, MSN, MTMR4, MTMR6,
MYL10, NADK, NDRG3, NDUFA7, NDUFA9, NEFH, NELFE, NIN, NME1, NME6, NPR2, NSL1, NXN, ODF1, OLFML1, ONECUT2, ORMDL2, P3H3, PA2G4, PAK1, PAK2, PAX9, PDCL, PELO, PHF2,
PIAS3, PIGQ, PIWIL1, PLAAT1, PMPCB, PNPLA3, PNPLA6, POLA2, POLR3F, POMT2, PPIA, PPP1R11, PPP1R12A, PPP1R2, PPP2CB, PPP2R5D, PRAF2, PRDX6, PRKD1, PRPF39, PRRC1, PSAP, PSEN2, PSMB6, PSMB8,
PSMC3IP, PSMD1, PSMD2, PSMD6, PSMD9, PTCD1, PTDSS2, PTPRJ, PTS, RABGGTA, RAN, RASGRP2, RBM23, RBM38, RCAN3, RFPL3, RHOF, RNF121, RNF208, RNPEPL1, RPL13A, RPL32, RPL9, RPLP2, RPS10,
RPS23, RPS25, RPS29, RPS4X, RUFY2, SAC3D1, SACK1E, SBNO2, SBSPON, SCAF8, SCGB1D2, SDC1, SDHA, SDHAP1, SFRP5, SH3BGRL3, SIRT6, SIX2, SLC35F6, SLC7A6, SMAD6, SMARCA4, SMPD1, SNRPB2, STAT3,
STK17B, STMN3, STX4, SYNGR1, TBC1D13, TEDAR, TFEB, TINF2, TMCC1, TMEM121, TMEM183A, TMSB15A, TNKS, TNS2, TPM2, TRAK2, TRMO, TTK, TUBA1A, TXNL4A, TYW1, UBE4B, ULBP1, UPF3A, URGCP,
USP3, USP49, VDAC1, VGLL3, VIM, VPREB1, VPS9D1, WAPL, WDR33, WDR4, WDR83OS, WDTC1, YARS1, YIF1B, YJU2B, ZKSCAN7, ZNF208, ZNF419, ZNF426, ZNF747, ZNF783, ZSCAN12, ZSWIM1, ZWINT, ZYX

Set: RIPK4 knockdown 96h HA1E
